Gene list: BA-84-WN26_0.1uM (part 1 of 2)
Species: Homo sapiens
Database: Harmonizome dataset NIBR DRUG-seq U2OS MoA Box Gene Expression Profiles
Description: Dose=0.1uM, Triptolide, from Tripterygium wilfordii, >=98% (HPLC), solid, ERCC3 (TFIIH subunit) targeting ERCC3 (Novartis, 16220015)
Link: https://pubchem.ncbi.nlm.nih.gov/compound/16220015
Set type: drug perturbation
Association: gene-drug perturbation associations by differential expression of gene following drug perturbation
Measurement: gene expression by RNA-seq

Increased expression (1140):
RPLP1, TMSB10, OST4, RPL12, COTL1, RPLP2, NBEAL1, RPLP0, TMA7, NME1-NME2, ELOB, TIMP1, GNAS, FTH1, RPS2, COX6B1, ARPC1B, COX6A1, S100A6, PFN1, RPS11, ATOX1, RANBP1, LARP6, UBA52,
BRK1, RPS12, RPL35, YBX1, SERF2, POLR2L, S100A10, FKBP1A, TUBA1B, TAGLN, S100A11, IRAK1, UBL5, COX8A, NENF, SELENOH, SELENOW, CHCHD2, FTL, PPP1R14B, OAZ1, GSTP1, DNPEP, ATP5F1B, RPSA,
SLC25A39, RPS21, MYL12B, NDUFAF8, CD63, PRDX1, CTSB, RPS9, TMBIM6, PSMD2, RPS19, COX7A2, NPC2, MDK, ANXA2, TAF10, SH3BGRL3, UQCRQ, TMED9, TGM2, ATRAID, RPS28, FAU, ATP5PF, UQCR11,
HLA-B, LIMK2, S100A2, GUK1, BUD23, S100A9, CALM3, ATP5MF, MDH2, RPL36, PFDN5, RHOA, TFDP1, COX4I1, CIAO2B, CST3, NDUFB2, EGR4, RPL37, RPS15, RPS10, RPL27A, IFITM3, NDUFB8, TSPO,
TPI1, XAGE1A, ECHS1, MZT2B, DGUOK, KDELR2, DMKN, PRDX5, TMEM147, CD59, AKR1B1, HSBP1, CD99, PPIB, DYNLRB1, CYB5R3, NDUFAF3, IDS, RSL24D1, CTTN, ATP5F1E, ROMO1, POLR2F, C19orf33, PEBP1,
SUMO2, TMED4, NME1, SDC4, SMDT1, SHC1, CD81, TBCB, MYL6, EIF4G2, PIGT, SNF8, RPL9, ATP6V0B, BEST1, UQCRH, MZT2A, CAPZB, KCNMA1, COX5B, IFI27L2, CSDE1, SSR4, RPL36A-HNRNPH2, RPL32,
FLII, DBI, SRP14, RNASEK, POTEF, STMP1, GPX1, OCIAD2, SPARC, BOLA3, RPL30, C5orf46, PDIA6, DDOST, P4HB, FSTL1, PABPC4, TPGS2, PAGE2B, TAGLN2, GAPDH, PSMB4, GPX4, MLEC, RPL41,
SOD1, TLE5, PRDX2, HCFC1R1, CSRP1, RPL38, TXNDC5, APRT, ERGIC3, LSM4, NDUFA11, NDUFA7, PTMS, TRMT112, EIF3C, NBDY, NDUFS5, ARPC1A, EVA1A, EMC10, PGK1, PDCD5, VOPP1, TMEM106C, MGST3,
NT5DC2, ITGB5, NEDD8, MYL6B, LMAN2, TAX1BP3, NDUFB11, DNPH1, CDK2AP1, PHLDA2, GPAA1, BCL7C, CALU, DCXR, PEA15, DCTN3, HLA-C, AP2M1, MTCH1, CDC42, C12orf75, QSOX1, ERP29, SFTPA2, SEC61B,
CNPY2, NDUFA13, PARK7, TOMM7, TSTD1, TMEM219, HLA-A, MYDGF, ANAPC11, TPM2, COXFA4, RPS20, DDTL, CALB2, IER3IP1, BAG6, PGRMC1, NDUFA2, FKBP1C, CYB5A, TMED3, ARPC4-TTLL3, VTI1B, EIF3I, CAPNS1,
NDUFA3, DDX41, NME4, FUNDC2, RPS27, TMSB4X, RPS18, PPDPF, BLOC1S1, CSNK2B, ATP5MG, GHITM, PEPD, RPL11, B2M, GTF3A, UROD, MYL9, B4GALT2, TMEM134, CAP1, MGAT4B, ARPC2, TUSC2, RBM3,
SELENOM, HINT1, TK1, RNF7, PSME2, TP53, NME2, PRDX4, PTGS2, IL32, ANXA5, COMMD1, XRCC6, CSAG3, EI24, LY6E, PRDX3, POLR2I, CDC37, S100A13, CLU, RPL8, DRAP1, RPL22, EEF1D,
NUTF2, NDUFB7, UQCR10, LOC112694756, HNRNPC, FIBCD1, IFITM2, ATP5ME, TMED10, ATP5MC3, RTN3, TUBA1A, POMGNT1, PSMB3, LAGE3, RFLNB, RTL8C, NDUFS6, MPV17, EFHD2, CIB2, PPIA, TXN2, GNAI2, ENO1,
PAGE2, LGALS1, RPS24, RPL27, CARD19, DGCR6L, PHPT1, EEF1B2, TMED2, RHBDD2, FRG2, MXRA7, NDUFA10, AHCYL1, CCNI, ACO2, MAP1LC3B, RCAN2, RPL28, APMAP, RPN2, MT2A, NDUFA1, FXYD5, PTPRF,
ADIPOR1, RAB31, TMEM54, AKR7A2, HNRNPUL1, LSR, COPE, TYMS, RTN4, APH1A, RNF103-CHMP3, PRELID1, METRN, CSTB, HDAC1, CHAMP1, LAMP1, POLR2E, PCSK7, AHCY, HSP90AA1, IGFBP7, LAPTM4B, SLC25A37, YBX3,
RAD23A, CTSA, CD151, POLE4, TMEM14B, TADA3, VEGFB, GLO1, PLEKHB2, BIRC5, RPS5, SUMF2, EDARADD, TIMP2, KRT81, SELENOK, ACTG1, TXNL4A, MAGEA4, CYCS, MBOAT7, RNF141, BCAP31, PCLAF, APLP2,
LRRC75A, NDUFA6, THY1, ASF1B, KISS1, HIGD1A, VAT1, ANAPC15, UBB, COL4A2, TRAF7, COMT, RPS26, BSG, MAFF, UPK3BL1, RPL35A, ECH1, KRT6A, RNASEH2C, AKT1, TXNDC17, BABAM1, PABPC1, EIF3K,
GPNMB, PCBD1, FAAP20, SPCS1, GNPTG, UQCRC1, RPL3, YWHAE, NDUFAB1, SRMS, COX5A, TMEM179B, PSMA7, LSM7, MMP9, SELENON, MSRB2, FOSB, SEC61G, ARF5, WTIP, VSTM1, ABHD15, ATP5MC1, ETFB,
OSTC, MDH1, ALDH7A1, LINC02762, SKP1, RPL29, CYTL1, WDR45B, GDI1, SUN3, RPL10A, COX7A2L, COPS9, PPT1, NDUFB9, RPN1, PPP2R1A, PPIH, MPRIP, HMGA1, C12orf57, BEX2, CAMTA1, PRAF2, HDGF,
COX6C, DSTN, CFH, SURF1, SERPINA1, SCARA3, ICMT, DKK3, RPS3A, RPS25, ACOT7, ACTN1, TRAPPC1, RNPEP, ABHD14B, CIB1, OS9, PARVA, VGF, LOXL1, PNPO, TOMM34, KDELR1, SDHB, RPL23A,
SNRPN, PXDN, C1QL1, ATP1A4, EIF5AL1, SRD5A1, CPNE1, COPS7A, STK25, BTN3A3, PLP2, GNPDA1, RBP1, WDR45, MAP1LC3B2, PLOD3, AXL, C8orf33, RPL19, USB1, EIF2AK1, PPP2R5C, SAE1, GM2A, ERCC1,
CKB, CADM4, HEXA, ISCU, CETN2, ACADVL, MCFD2, SPCS3, CD164, ITPA, CPNE2, HHATL, ZNF530, TMEM14C, SVIP, SAMD4B, MTHFD2L, ETFA, PHB2, SMPD4, CRTAP, BANF1, SLC12A5, JMJD8, TNNI3,
TMEM230, DAZAP1, COMMD6, CAVIN1, TRAPPC2L, C19orf53, TMEM98, RPS13, COPZ2, IGFBP6, PRMT1, TMEM123, CTNNA1, ELOC, PKM, NDN, TMX2, MAPK3, SLC35B2, TSPAN4, NTAN1, QSOX2, YWHAQ, LAMC2, SLC38A1,
GLTP, GABARAPL2, C15orf40, FLNA, CKAP4, WSB2, MFGE8, SLC2A4RG, FPGS, TUSC3, IFI27, ATP6V0E1, RPS3, HAPLN3, RPS6KB2, NDUFV1, FURIN, NDRG1, PTPRN, PSME1, HYOU1, NCS1, MRPL13, ITM2B, POLD2,
CNIH1, SYCE1L, TAPBP, ACTN4, ARL2, COX17, CRELD2, CRISPLD2, COL6A1, EMD, MICOS10, ZDHHC2, CALM1, TPM4, EMC4, IGFBP4, GRN, RPIA, SERPINE2, GLIPR1, ZNF425, POLR2A, MYL12A, PDIA3, YIPF3,
TUFM, PYCR1, MAZ, RAMP2, CLNS1A, SNAP23, RCN1, TBC1D9B, PRKCA, RPL39, ATP6AP1, COX7C, RAB5C, ITGA3, RPL37A, PCBP2, C1orf122, DGKZ, COL4A1, TPD52L2, PCSK1N, CERS2, EGFL7, NAXE, ST13,
ITGAE, TMEM59, DUS1L, MOSPD3, EFEMP2, ZNHIT1, VAMP1, FBXW5, IPO4, ABHD12, PSORS1C1, DEF8, RPS27A, PSMD8, PARP1, KCNH8, CSF3, SLC6A4, CHID1, METTL26, HRNR, MCRIP1, MFAP5, PI3, NDUFB6,
DPY19L1, GRK2, PPIC, GNB2, PRCP, PAXX, FOXA3, SDC1, FOXM1, CAPZA1, BID, FLOT1, ARF4, TALDO1, MEIG1, ATP6V1E1, RER1, SEC11C, MFAP2, DNASE2, G6PC3, ITCH, KRT8, FUOM, GNG4,
WBP2, LAMTOR2, MRPL33, TIMMDC1, CD9, DHFR, ESM1, MAFG, PSMD4, TMEM158, CAPN1, CMTM6, KHDC1, AK5, ATP5PD, COPS6, TOMM22, LGALS3, KLHL18, CDK16, MMP2, RAB1B, CD320, CCDC3, WWC3,
CYFIP1, UBXN11, ANKH, CALR, SURF4, AOX1, SCPEP1, CHPF, SERPINE1, ATP5MC2, TMEM256, OAF, CAV1, HAP1, DNAJC25-GNG10, COMMD4, RPS29, RABAC1, TMEM160, RPL26L1, MCCC2, UFC1, GINM1, CNIH4, CDK4,
GUCA1B, A2M, MICOS13, QDPR, GANAB, LDHB, RPS6, INSL4, DPP7, SYCP2, CBX7, NXF1, TECR, PFKL, MICA, TIGD1, STMN1, FNDC10, TAF13, UQCRHL, CENPS-CORT, AMFR, GRK6, PRNP, RPL18A,
MECR, HINT2, MFSD2B, ITPR3, EIF3H, CUTA, AGPAT1, CRELD1, SLC75A1, LOXL2, SH3GLB2, SF3B6, AK1, NDUFC2, ASAH1, JSRP1, ATRX, ILF2, KRT7, PCNX3, GGH, PARP6, CREG1, HSP90B1, NFE2L1,
CABLES2, EMP3, CIZ1, VMA21, CAPN2, SOD2, LTAP1, EEF1A1, FBLN1, REEP5, ITPK1, IKZF1, HACD1, VPS72, GNG12, ATP6V1G1, PFKM, RPL21, CEP112, HADHB, CKS1B, RBX1, NELFCD, EDEM2, MAP3K13,
TOR1B, MMP3, ARHGDIB, TEX261, RSU1, ABHD14A-ACY1, ERO1B, FIBP, VIM, MTPN, NUCB1, ATPAF1, LRPAP1, SSR2, UROS, ANXA11, P3H1, SAA2, SMPD1, ATP6AP2, CCM2L, GSTK1, SNX3, ACTG2, DCTD,
KCNJ3, NPDC1, ATP5IF1, SREBF2, GTF3C6, GATAD2A, CIRBP, ULBP2, CMPK1, FGFRL1, CANX, SDCBP2, PSMC3, PDHA1, NOMO1, PLAGL1, ERO1A, LIN7C, JPH3, GPR19, CUX1, NDUFB4, PDAP1, SPATA20, SHISA2,
MYCBP, EWSR1, COPS8, SYNJ2BP-COX16, SORCS1, BEX3, ASL, ATF3, LAMC1, SEC61A1, ENSA, HSPB1, CTSZ, EMC1, PARP3, HSF1, WDR1, MARVELD1, SLC6A8, TMEM43, SELENOF, PSMC4, PXYLP1, HADHA, CRABP2,
ATP6V0C, UBE2D4, C6orf15, SLC39A1, EDF1, COX7B, TMEM258, HAGH, YIPF6, NOP10, PAQR6, NDUFB3, MAGED2, TSPAN3, PON2, UNC5D, SNX1, ADGRB2, SERPING1, TMEM255B, COLGALT1, TRNP1, PLCD3, ADAM9, MELTF,
ISG15, SLC25A21, HDLBP, GRHL1, TSGA10, CCNY, DHRS4, C22orf39, UBAC2, SDCBP, AKT2, IFI27L1, RPL14, DNAJC4, BACE1, ARLN, CCDC92, LSM5, FAM162A, PPM1N, BACE2, NOC2L, ETHE1, FAM120A, IGF2,
VAMP7, NRIP3, CAMKK2, TAF1D, ABHD17A, GNA11, WLS, LDOC1, CPSF1, RPL4, NUDT1, DPM3, PLAUR, DNAAF5, RPL15, RPS4X, RNF11, HDAC3, ACAA1, C11orf96, CLEC11A, ITGA1, LIMS1, GPS1, UFD1,
SPTBN2, ADGRG6, NOSIP, MGAT5, FSCN1, PSMB6, NQO1, LGALS3BP, SCARB1, SMARCC2, C5orf15, UHMK1, AP3S1, APEH, SNU13, WNT3, PI4KA, ACTR1B, PTPRN2, HSD17B12, FBXO17, CTDNEP1, CNN3, EDEM1, FN1,
SEPTIN1, PCGF5, HLA-E, EIF2D, GET3, PLCB3, EMC3, SEC14L3, SYNGR1, RPS6KA4, GPC1, NPPB, MSRB3, HP1BP3, PSMB2, IDH3G, AOC2, DESI2, TTYH3, CORT, CLDND2, SH3BGRL, COL13A1, GRID1, PRKAR1A,
OGFOD3, CERS6, CCDC142, TNNT1, CYP4F3, LEPROT, GOLM1, PGAM4, SNRPF, GNS, TERT, SENP5, TMEM181, PSKH1, PTTG1IP, VCX2, CCDC74B, PEX19, MEIS3, APP, SRPRA, USF2, POLR2C, NMU, GPX3,
CHD3, PTN, EPN1, ATP6V1E2, ATP6V0E2, ATF6B, FOXP1, RRAS, NAA38, XTBD1, DHRS3, PLOD1, IFI30, DMTN, BECN1, TMEM14A, PYCR2, ASPH, PET100, KLK6, DNAJC8, SLC16A6, COPZ1, FAM131C, SDF4,
PSMC3IP, VDAC1, TOX4, COX16, CACNA2D1, SRPX, HNRNPM, TAF6, PDIA4, SLC25A5, TMCO1, PLAC9, SARAF, ETV4, NR4A3, TOMM5, MYOF, PRRG1, MCUR1, SFXN2, SH3BGRL2, SPANXB1, AGBL5, TCN2, BTBD1,
ANXA4, SERINC2, CHTF18, WFDC2, CCDC124, TAF9B, GPC3, FUCA2, TFRC, WBP1, SFXN1, CTSV, ITGAM, PTPRJ, RBMS2, VAMP3, GSTM4, PARVB, SLC41A3, NHP2, FABP5, SLC48A1, CYLD, SYNJ2, SLC25A11,
YIF1B, VMA22, CYSTM1, FRY, MGST1, REX1BD, CPE, TNPO1, SEC31A, ACP2, C11orf91, GABARAP, ITGB2, NCAPG, NCLN

Decreased expression (3179):
DHRS2, CCDC12, NUP62, POP7, MELK, KRT10, ZNF581, TUBB4B, SAC3D1, PLEKHG3, DNAJC9, NNMT, ID1, SMIM12, HNRNPDL, PARP2, CDC20, SRSF3, ID3, PCIF1, SAFB, UBE2I, MRPS26, MAGEF1, CCNB1,
MRPL41, TMEM223, STX5, PDRG1, JPT1, JUND, CDC6, DNAJB1, MCM3, MYEOV, SMG9, UBE2C, RBM5, HPS4, PDXK, DPH5, CSNK1D, AURKA, FADD, GGA3, TACC3, SAP130, MRPL14, FTSJ3, CDCA3,
COMMD5, PITPNB, DNAJA1, GAR1, APEX1, ZNF410, NXT1, ISCA2, EIF4E2, NFKBIA, KPNA2, PIGBOS1, HMGB2, RRP36, RABIF, PHF23, PRAME, RRM2, UBE2J2, ASB1, EGLN2, PPP1CC, TRIM16, LSM10, CENPF,
NME6, TRIM47, MAPK14, MRPL58, RNPS1, DMAP1, BAG2, HNRNPD, XPO1, TRRAP, SIRT7, AMIGO2, PPP2R2A, LBHD1, GJD3, ERBIN, RTCB, WDR82, TANK, NUDT2, NDUFS2, TSPAN5, PDLIM4, HSPA8, AVPI1,
SNRPA1, CNOT1, HSPA1A, PIF1, CDCA4, TACO1, PRMT2IP, PPP1R26, UBTF, NFKBIE, CSTF1, KIFC1, PCBP1, TRIP6, E4F1, C14orf119, PHAX, NUP85, POLRMT, NSUN5, LUC7L, EXT1, LCMT1, SNX11, KIF2C,
PAF1, SUV39H1, EIF2B4, ABCF1, SLC25A15, PACSIN2, SLC38A2, CCDC102A, BYSL, PROSER2, PSRC1, MED10, PUS1, CCNB2, HJURP, RBM39, CALM2, ZNF749, CKS2, CDCA8, METTL23, NLE1, PSMG2, TIMM23, SWI5,
ATG101, CDK5RAP1, TIMM10B, ARHGEF40, TARDBP, SCYL1, PIM3, CEBPG, IL18, MAP7D1, INTS9, NASP, CHTOP, DYNC1LI1, TAF7, SLC25A19, GEMIN7, CEBPB, DUS2, OVCA2, FOXD1, KNOP1, TRIP10, MCRS1, GNG5,
KRT80, UBC, EIF5B, GRSF1, UBAP1, BOK, DNAJB12, SCO2, PQBP1, ASXL1, TRA2B, FHL2, POLDIP3, LUZP1, CYREN, VTA1, NUBP2, IP6K2, SUGP2, KAT5, STRADA, SMARCB1, MRPL44, ILKAP, ARF6,
C6orf136, TUBA1C, CPSF4, PPAN-P2RY11, UBAP2L, PLK2, CITED2, RPUSD2, BAIAP2L1, DEDD, CDT1, RNMT, N4BP1, PNMA6A, DCUN1D5, RBM8A, SRRD, KNSTRN, SDHAF2, KIF23, RAB24, GTF2IRD1, CARD10, AURKB, IRF2BP2,
MEPCE, MRPS6, ZNF579, NBPF1, THOC6, NFRKB, ARL8A, PGRMC2, HMBS, EIF1, MED19, TAF11, UBXN1, KIF11, TRIB3, EDN2, ACOT4, CIAO1, RHOF, GADD45B, RAD51, TNFRSF1A, PUF60, EIF1AD, TENT5B,
NAT9, LSM2, LDHA, SERP1, LRRC14, SAMM50, RAP2B, MRPL46, AP1M1, SOX4, TM4SF1, UCK2, MCL1, POLR3D, MKI67, JMJD4, CCNQ, KRTAP2-3, MT1E, RBMX2, SPOUT1, ANP32B, BRF2, AFG3L2, CCNO,
PLK1, VAPB, ZFP64, TIMM22, RP9, TOP2A, DNAJB2, HIRIP3, HNRNPF, KAT8, ALKBH4, ZSCAN29, ARHGEF19, GPRC5A, SRSF1, ARMC7, SNX21, CDCA5, NCKIPSD, PCNA, TWNK, SMC4, NOB1, SMAGP, TIMM9,
GTPBP2, COA7, TBL3, MRPL18, RFC4, KIF22, TRAPPC4, GPN2, HAUS8, RGS3, USP7, BMP4, IWS1, PAFAH1B1, CLSPN, DCP1B, PTCD3, EIF1B, IVNS1ABP, TRAPPC12, APPBP2, JMJD6, NCBP2AS2, WDR33, KEAP1,
TMEM177, KRT18, MPHOSPH6, AEN, DAXX, GRWD1, TEX10, SNRNP70, EMC8, PEX2, SPPL2A, ADRM1, MOB2, HIF1AN, BMS1, ACSL3, FOSL2, CHMP7, GTF3C5, SDHAF1, TOMM70, PFDN1, HMGXB4, HDGFL2, LSM14B,
FRMD6, TRADD, TUBB, DDX17, AIMP2, ZNF7, CCDC137, CHAC1, LMCD1, SF3B3, MRPL15, MYC, SETD1A, MTFP1, CCN2, MRPL20, AXIN1, TARBP2, ZFYVE19, CSE1L, MRPL34, TMEM200C, MRGBP, PKMYT1, TFIP11,
VANGL1, SYF2, METTL1, MRPL36, NOL12, MRPL9, WWP2, USP22, TRAIP, TRIM27, SRP68, REXO2, CTCF, UBQLN1, TP53RK, CTDSP2, MIER2, PRKRIP1, DDB2, SRI, SOX9, POLA2, CDCA2, NR2F6, TPST1,
ADNP, TBC1D25, MED6, CYBC1, JUN, GPATCH4, TBC1D7, TIAM2, DENR, SLC12A7, ZNF787, MRPL16, METRNL, ASAP1, SREBF1, BUB1B, SNUPN, KCTD14, TMEM185B, VPS33B, RTF1, ARHGEF39, RPL7A, CPSF7, TPX2,
ZNF3, PPP1R13L, RNASE7, ZNF599, PPID, CDKN3, MED13, LTV1, ABCF3, SNRPG, UQCC3, GNB1L, CNOT9, CCDC97, RNF216, SERBP1, PMEPA1, ZCCHC3, TRAPPC3, POLR1D, RNF220, NTHL1, ACKR3, IRS1, GEMIN4,
ZNF706, RACGAP1, MCMBP, RBIS, ZBTB17, AJUBA, CCDC9B, VDAC3, POLR1A, RANBP3, FAM53C, EPHB3, MAVS, TEDC2, CCNA2, FIP1L1, ARL4C, C9orf85, TELO2, PHLDA3, NOL10, MRFAP1, CHMP6, MPP2, DCBLD2,
R3HCC1, MIOS, SIN3A, DUSP12, CIAPIN1, WTAP, MRPS17, GTPBP3, ZMYND19, PIGC, PCGF1, OSER1, RGS19, MRFAP1L1, WAC, EIF5, ERLEC1, TNFRSF10B, PKNOX1, RSL1D1, SYTL3, SPECC1L, PPP4R3A, CENPO, NSUN4,
TGFBRAP1, NFYC, PLEKHG2, JADE1, ARHGEF11, RBM12, VAPA, TAOK1, NAB2, GMPR2, RAB8A, CHST10, L3MBTL2, RTN4R, LRRFIP2, CDC34, FANCE, GLI2, POLR2D, SDF2L1, RIPK2, C19orf81, MARK3, QRICH1, TMEM18,
PSMG4, GNL3, UBE2R2, SF3A1, LMNB1, RAB40C, ZNRF1, TXNL4B, DIDO1, RBM17, POGK, TMEM186, BCL7B, NEURL1B, STAM, KLHL42, DDX27, IGSF9, SNRPA, ASB6, MRPS23, PTCD1, SMAD3, CLDN4, RAB11FIP1,
ARHGEF7, SLBP, TSEN54, CKAP5, GFOD2, PMPCB, CWC15, ARHGAP11A, SS18, DOLPP1, MUL1, IFT22, MVK, TUBB2A, TUBB2B, ZNF496, SLC25A38, TP53BP2, USP47, PAFAH1B2, CHD4, TSC22D1, CNOT8, LIN9, U2SURP,
GSK3B, ZRANB1, MRPS9, REPIN1, RCC1L, LETM2, SLC19A1, BBS7, BANP, ST20-MTHFS, CDC123, TGFBI, WDR5, CREB5, TSLIG3A, METTL4, FLYWCH2, CTDP1, MIEF2, ZMYM3, HERPUD1, DNMBP, WRAP73, KLHL25, DNAJC5,
RBM14-RBM4, NR2F2, RRP7A, CSNK2A2, MRM2, POLL, REXO4, POLR2H, FBXL15, TCF15, SNAPC2, MAP2K5, MSH6, ALKBH3, STARD7, PNMA1, AP5B1, TMEM37, PPIL2, SNAPC1, CYB561D2, ZNF609, CSKMT, PPP3CA, AK8,
STRBP, THAP4, MED21, GORASP2, FANCC, PDGFA, EEPD1, SIAH2, MRPL10, USP25, FBXO9, MTMR3, CMTM8, AATF, TANC2, HDAC7, MMADHC, NAT10, IMP4, MED8, COASY, SMIM29, SNX5, EXOSC7, NR1H2,
ASCC1, BRCA1, DHRS13, RRP8, EHMT1, SYS1, CCNL2, RCC1, WDR24, DVL1, DPF2, RRP1B, KIF18B, MRPL57, SEC16A, CKAP2L, MAP3K4, SCO1, TNS3, HINFP, RASSF7, ORC5, SRSF2, ZSCAN2, PUSL1,
MOGS, KDM5A, IGF1R, MRPS11, USP1, SON, PABPC1L, PSMG3, TUFT1, MAB21L4, DKC1, ARID1A, DHX37, MALSU1, PEX11B, TNFRSF12A, ZNF689, CDK5RAP2, DCTPP1, VPS25, NOP16, CMTM3, CLK3, INO80E, POGZ,
MSRB1, ZC3HC1, MINDY4, TEAD4, RNASE3, RELA, TSSC4, TIA1, SPSB2, MRPL3, REPS1, POLR3K, TRIM32, GADD45A, ZNF133, STK11IP, SART3, AKIRIN1, MAST3, TRIM35, AFDN, SS18L2, SURF6, SMAD6, ARMCX2,
CHAF1A, FAM20C, TGFB1I1, PIGW, PJA1, THAP7, MKRN2, PPP1R10, DUSP11, CTDSP1, RRP12, HRCT1, OGDH, COMMD7, ACOT2, GET4, PRKAG1, NAGK, SMIM7, RIPK1, TECPR1, EIF2S2, CASKIN2, TTF1, DHX36,
RNF34, BIN3, PLEKHO1, RPP21, REST, SH3BP5, DDIT3, ARMC6, IMMP1L, RAD21, DTNBP1, POLD4, TNIP1, PHLDB2, KRT75, RPP25L, ZNF580, NUDT16, DELE1, RSAD1, ZNF74, TRIM7, TICRR, TOE1, PLIN2,
WNT5B, YDJC, SPATS2, ENKD1, CUL4A, GMNN, THAP11, USP36, DTYMK, ZFAND5, CCDC32, KRT15, RABGGTB, TMEM60, SKA1, MTMR14, RPL36AL, FJX1, PES1, COMMD2, COX19, SLC2A1, SPATA2, CNOT11, PATZ1,
MRPS18A, NPRL2, KDM2B, DNAJA2, MEAK7, MRPS2, TRIM3, RECQL5, RAB1A, ZNF346, SYVN1, ARFGAP2, EXOSC3, KIF2A, XBP1, OTULIN, TINF2, NCAPD2, ZNF644, CHERP, TUBA3C, BFAR, CHD8, PEX16, AUNIP,
RAB32, EIF4A3, SFR1, MON1B, EXOC3, MIURF, DNAJC21, HDDC3, TPRA1, ERVK3-1, CBFA2T2, WDR26, RPTOR, ABHD10, INTS4, PIAS3, EFNA4, DNAJA3, PRCC, SPAG7, TGFBR2, PUM2, THUMPD3, UBE2Z, BCLAF1,
MRM3, GNAI3, ZNF281, CBX5, DTD1, NSMCE4A, SYNPO, ZKSCAN2, MRPL17, VRK2, LYPD1, TTC1, CDYL2, TLE3, FLYWCH1, HMGB3, GLS2, RMP64, CDK11A, TNIP2, CREBBP, WDR3, FASTKD4, PSMC2, STX18,
KLHL36, TUBB6, AP4M1, C1orf198, ANKHD1-EIF4EBP3, CEP85, MID1IP1, ITM2C, RPUSD1, CEBPD, NSMCE3, MCM4, APEX2, GFER, PPP1R9B, KHK, DENND5A, UACA, GMPPB, RAB7B, ZDHHC7, CTDSPL, GOLPH3L, PSEN1, RANGAP1,
CCNJL, AP1G1, RAB3GAP1, OSBPL2, CACFD1, HMOX1, RARA, ZBTB45, CNOT10, PTPN2, CUTC, FZD2, CNPPD1, MRRF, MRPL12, TXNL1, ST6GALNAC5, PISD, HNRNPAB, ZNF593, FNTA, F2R, SLC20A1, MRPL40, FEN1,
TRIP12, RTL10, ELOVL5, COA6, DDX56, RAB34, GID8, ANKRD54, RBM10, LENG1, ZCCHC17, IST1, MTERF4, PLAA, ATXN7L3B, SRSF6, CBX2, RUNX1, IQSEC1, SETD6, CLIP4, ZXDB, RIOX2, CBX1, ATXN2,
UNC119, STAM2, EZHIP, ACSF3, HNRNPA0, ESS2, NT5C2, CCHCR1, RING1, DEPP1, MAPK7, TIMM44, ARVCF, RPP30, CDKN1B, PLCXD1, DPH3, TRMU, PET117, ACOD1, SERPINB6, ANAPC7, MRTO4, JARID2, ATRIP,
FASTKD5, TMEM97, YRDC, OSBP, PER3, TNFAIP1, EFNA1, GOLGB1, DHX57, WDR70, AP3M1, DDRGK1, NIPSNAP2, ISCA1, ELP6, EP300, UPP1, ZNF71, YAF2, ASPHD2, LONP1, KIF20A, THG1L, FAM111A, SQLE,
TEDC1, CDC25C, ARL4D, SPC24, PRKD2, SPEG, APH1B, TMEM115, PPM1A, TRMT2A, ROCK2, WHR1, ACTR5, NTMT1, TRIM11, MBD6, ZNF384, BLMH, OPA3, KCTD15, MRPL43, SHB, COA3, ZBTB35, POLR3C
